Gene list: BRD-K15475572_MLS-0390837.0001_MCF7_6.0_h_10.0_um
Species: Homo sapiens
Database: Harmonizome dataset LINCS L1000 CMAP Signatures of Differentially Expressed Genes for Small Molecules
Set type: small molecule perturbation
Association: gene-small molecule associations by differential expression of gene following small molecule perturbation
Measurement: gene expression by L1000 assay

Increased expression (18):
1060P11.3, ABCB6, ACSL1, AKR1C1, AKR1C2, CCN2, CLU, COL15A1, GCLM, HMOX1, ID2, MEGF9, PERP, PIR, PROM1, RAP1GAP, SLC1A1, TXNRD1

Decreased expression (3):
EIF5A, TFPI2, IFITM1
